4-Octylphenol-700 mg/kg in Corn Oil-Rat-Kidney-3d
Rattus norvegicus, Enrichr library DrugMatrix

Set type: genes differentially expressed in rat or human cells and tissues after a compound
Resource: https://ntp.niehs.nih.gov/drugmatrix/

Up-regulated or higher (316):
Abcb10, Abcc1, Abcc2, Abcc4, Abi1, Acsl4, Acta2, Adamts1, Add3, Adora3, Ak3, Akr1b1, Akr1b15, Anp32a, Anxa1, Arf4, Arl6ip5, Asic3, Atf3, Atp1b1, Atp2b1, Atp6v1h, Baat, Babam2, Bach1,
Banf1, Bzw1, C1qbp, Camk2n1, Canx, Capg, Capn15, Casp4, Cavin1, Cbx6, Ccdc86, Ccng1, Cdc42, Cdc50a, Cdkn1c, Cdv3l1, Cebpd, Cfl1, Chst10, Churc1, Cib1, Cideb, Cldn7, Clu, Cnot2,
Copz1, Cp, Cpne3, Cr1l, Creg1, Creld2, Cryab, Csad, Ctsd, Ctsl, Cxcl10, Cxcl11, Cxcl16, Cxxc5, Cyp26b1, Cyp4a8, Cyp4b1, Dapk1, Dcn, Ddx24, Ddx6, Decr1, Dnajb9, Dnajc3, Dstn,
Dusp2, Dynll1, Ednrb, Eef1b2, Eef1g, Eif2s1, Eif2s2, Eif3a, Eif3g, Eif4a1, Epcam, Ephx1, Eps8, Espn, Etf1, Exosc4, Faap24, Fam120a, Farsb, Fbl, Fkbp11, Fkbp1a, Foxa3, Fst, G6pd,
Gabarap, Gadd45a, Galnt2, Gars1, Gda, Gdf15, Ghdc, Glod5, Gnptg, Gpnmb, Gpx2, Gsta2, Gstm1, Gstp1, H1f0, Hadhb, Havcr1, Herpud1, Hip1, Hmga2, Hnrnpa1, Hnrnpk, Hprt1, Hrg, Hspa5,
Ibsp, Il33, Immt, Inhbe, Irf2bpl, Itm2c, Kcna2, Klf6, Klf9, Pnp, Kmt5a, Kti12, Lamp2, Ldha, Ldhal1, Lgals3, Litaf, Lman1, Mag, Magt1, Manf, Map3k12, Mapk6, Med1, Mgat3,
Mgp, Mmp2, Mpp1, Mrpl17, Mrpl18, Mrpl28, Mrpl45, Mrpl46, Mrps5, Mrps7, Mrto4, Mtdh, Mtor, Mxd4, Nap1l1, Nlgn2, Nme2, Npm1, Nptxr, Nqo1, Nsa2, Ovca2, P4hb, Pabir1, Paics,
Palm2akap2, Papola, Papolb, Pck1, Pck2, Pdia3, Pdia4, Pecr, Pgap2, Pgrmc1, Plat, Plpp3, Popdc2, Ppa1, Ppfia4, Ppp3ca, Prelid1, Prps1, Psma4, Psma5, Psma6, Psmb3, Psmb7, Psmc1, Psmc2,
Psmd12, Psmd4, Psme1, Ptgr1, Pts, Purb, Pxmp4, Qki, Rab11a, Rab5if, Rack1, Rad23b, Rai14, Ran, Rarres2, Rbbp7, Rfwd3, RGD1561181, RGD1563521, RGD1565157, Rhoa, Rnaset2, Rnh1, Rpl10, Rpl10a,
Rpl12, Rpl29, Rpl32, Rpl39, Rpl6, Rps10, Rps15, Rps17, Rps19, Rps20, Rps3a, Rps5, Rps6, Rps8, Rpsa, Rsad2, Rtl8a, S100a16, S100a4, Sars1, Scn4a, Sdf2l1, Sec11a, Sec11c, Secisbp2l,
Selenof, Selenow, Septin4, Sert1, Sertad2, Slc22a12, Slc25a25, Slc34a2, Slc35b4, Slc6a18, Smad5, Smim14, Snrpel1, Spp1, Spsb1, Srm, Srrm2, Ssr2, Stat3, Stt3b, Stx7, Swi5, Tacr1, Tagln2, Taldo1,
Tceal9, Tcp1, Tes, Thada, Tm9sf1, Tmed10, Tmed2, Tmed7, Tmed9, Tmem252, Tmem50a, Tnfrsf12a, Tpm4, Tprg1l, Tpt1, Trappc5, Tsc22d1, Tsc22d4, Tsn, Tuba1b, Tubb4b, Txndc12, Txnip, Ube2b, Ugp2,
Uso1, Usp2, Vmp1, Vps25, Vps51, Wars1, Wbp1l, Wdr12, Wfdc2, Wsb2, Xylb, Ybx1, Ybx3, Zbtb7a, Zfp36, Zwint

Down-regulated or lower (284):
Rbp1, Dcxr, Furin, Fth1, Echs1, Slc3a1, Tbca, Prodh2, Acadm, Crtap, Ndfip1, Clybl, Slc22a1, Bmal1, Dio1, Apcs, Bkgd, Psph, Fmc1, Col4a5, Gatm, Snx5, Ubl3, Gucy1b2, Ephx2,
Vps29, Sat2, Khk, Odc1, Fn3k, LOC690109, Kgd4, Degs1, Plpbp, Sesn1, RT1-Da, Dhtkd1, Snx6, C20h6orf136, Gclc, Ndrg1, Glb1, Mrfap1, Sdhb, Slc22a18, Abhd14b, Pnrc2, Bri3, Galnt11, Slco1a1,
Cstb, Samm50, Txn1, Ahcy, Bdh2, Cox7b, Ppp1r1a, Pyroxd2, Ptcd3, Sfrp2, Tmem176a, Acat1, Scnm1, Nr1h4, Ndufa5, Slc37a4, Folr1, Ces1c, Trim35, Dram2, LOC302085, Clk4, Gpx3, Iah1, Plbd2,
Rab29, Atp5po, Inmt, Abhd17c, Cotl1, Lhpp, Sar1b, Fxyd2, Cltc, Nat8f3, Mcrip2, Mrps33, Acy1, Proc, Pbld1, Rida, RGD1565889, Sostdc1, Fmo1, Atp5mc2, Calm3, Mesd, Ggh, Fads1, Adh1c,
Atrnl1, Cox5a, Aldh6a1, Gstt3, Rhot1, Tst, Echdc2, Mgat4b, Rnf5, Thap4, Mrpl16, Tff3, Sox18, Ndufs7, Spp2, Atp5mc3, Dpp4, Pcbp1, Acsm2, Mpnd, Kifc1, Mtch2, Cryz, Sult1c2a, Cltrn,
Ehd1, Fbp1, Nrep, Hao2, Aspa, Dmgdh, Ivd, Atp6v1c1, Cndp1, Rmnd5a, Fahd1, Slc7a7, C18h18orf32, Nit2, Ncbp1, Pccb, Mrps23, Hadh, Igsf11, Mdh1, Mcee, Cpeb4, Defb1, Sod1, Cmpk1,
Atp5f1d, Gng13, Chchd3, Dusp7, Hspe1, Sdhd, Calb1, Fuom, Tmem14c, Ankrd13c, Hexa, Ddc, Mrpl15, Dgkg, Nme3, Mccc1, Bsg, Cux1-ps1, Atp5pb, Lactb2, Zfand6, Nherf1, Cd74, Slc22a2, Vdac2,
Phpt1, Cela1, Pcca, Apoo, LOC685548, Calml4, Dpp7, Park7, Aifm1, Plac8, Adi1, Gprc5c, Sdcbp, Maf1, Oxa1l, Ndufb8, Selenbp1, Ndufb5, Nipsnap1, Rere, Cmbl, Atp6v1a, Atp5f1a, Ndufb11, Hnmt,
Krt7, Slc35b3, Fuca1, Fbln5, Mtarc2, Coa5, Slc25a30, Gamt, Lrp2, Fahd2a, Cwc27, Atp5f1c, Mrps25, Micos10, Mpc1, Ldhb, G0s2, Crym, Vegfa, Pkig, Ezr, Eif4g2, Psat1, Comt, Gsta3,
Msrb1, Anpep, Cyb5a, Tspan3, Hbs1l, Prdx1, Atp5mc1, Sub1, Ethe1, Tns1, Aadat, Osgin1, Slc25a45, Ndufb10, Cxcl12, Esd, Cox7a2l, Auh, Srsf5, Ndufa10l1, Igfbp5, Nnt, Clp1, Sparc, Pgcka1,
Akr1a1, Umod, Lrpap1, RGD1564906, Acox1, Hsbp1, G6pc1, Selenop, Tpcn1, Bnip3l, Thnsl2, Pah, Grhpr, Atp6ap2, Sephs2, Acss2, Egf, Cox14, Idh3g, Pxmp2, Btbd1, Cisd1, Agxt2, Apoe, Ldhd,
Marchf6, Kiaa1191, Cycs, Nlrp6, Etnk1, C13h1orf115, Uap1l1, Uqcrc2, Sptbn1
